# Procainamide (hydrochloride)_J82

Organism: Homo sapiens
Source: Harmonizome dataset Tahoe Therapeutics Tahoe 100M Perturbation Atlas
Set type: drug perturbation
Association: gene-drug perturbation associations by differential expression of gene following drug perturbation
Measurement: gene expression by RNA-seq

Procainamide (hydrochloride) perturbation in J82 cell line (Tahoe Therapeutics)

Increased expression (100):
- FNDC3B (fibronectin type III domain containing 3B)
- CD44 (CD44 molecule (IN blood group))
- DCBLD2 (discoidin, CUB and LCCL domain containing 2)
- KLF7 (KLF transcription factor 7)
- FOSL1 (FOS like 1, AP-1 transcription factor subunit)
- NAMPT (nicotinamide phosphoribosyltransferase)
- ZEB2 (zinc finger E-box binding homeobox 2)
- VMP1 (vacuole membrane protein 1)
- ATP13A3 (ATPase 13A3)
- GBE1 (1,4-alpha-glucan branching enzyme 1)
- MSN (moesin)
- RAI14 (retinoic acid induced 14)
- TOP2A (DNA topoisomerase II alpha)
- IL6ST (interleukin 6 cytokine family signal transducer)
- UBA6 (ubiquitin like modifier activating enzyme 6)
- AKAP12 (A-kinase anchoring protein 12)
- RPL21 (ribosomal protein L21)
- CCDC14 (coiled-coil domain containing 14)
- PTPN1 (protein tyrosine phosphatase non-receptor type 1)
- SLC12A8 (solute carrier family 12 member 8)
- TFPI (tissue factor pathway inhibitor)
- H1-4 (H1.4 linker histone, cluster member)
- SULF1 (sulfatase 1)
- ANXA5 (annexin A5)
- ETS1 (ETS proto-oncogene 1, transcription factor)
- OSMR (oncostatin M receptor)
- SBF2 (SET binding factor 2)
- PHLDB2 (pleckstrin homology like domain family B member 2)
- PALM2AKAP2 (PALM2 and AKAP2 fusion)
- NALF1 (NALCN channel auxiliary factor 1)
- ZBTB20 (zinc finger and BTB domain containing 20)
- VPS53 (VPS53 subunit of GARP complex)
- SP3 (Sp3 transcription factor)
- NAV2 (neuron navigator 2)
- SIPA1L3 (signal induced proliferation associated 1 like 3)
- GOLPH3 (golgi phosphoprotein 3)
- NEK7 (NIMA related kinase 7)
- VGLL3 (vestigial like family member 3)
- ERBIN (erbb2 interacting protein)
- DRAM1 (DNA damage regulated autophagy modulator 1)
- BCAR3 (BCAR3 adaptor protein, NSP family member)
- ABCA1 (ATP binding cassette subfamily A member 1)
- H1-2 (H1.2 linker histone, cluster member)
- HSP90AB1 (heat shock protein 90 alpha family class B member 1)
- SLC9A8 (solute carrier family 9 member A8)
- PCLO (piccolo presynaptic cytomatrix protein)
- LUZP1 (leucine zipper protein 1)
- MAML2 (mastermind like transcriptional coactivator 2)
- DST (dystonin)
- ZNF652 (zinc finger protein 652)
- UACA (uveal autoantigen with coiled-coil domains and ankyrin repeats)
- ZFC3H1 (zinc finger C3H1-type containing)
- WDR26 (WD repeat domain 26)
- ANKRD12 (ankyrin repeat domain 12)
- MARCHF7 (membrane associated ring-CH-type finger 7)
- RAPH1 (Ras association (RalGDS/AF-6) and pleckstrin homology domains 1)
- CADM1 (cell adhesion molecule 1)
- PNN (pinin, desmosome associated protein)
- HM13 (histocompatibility minor 13)
- SCAF11 (SR-related CTD associated factor 11)
- TMF1 (TATA element modulatory factor 1)
- TBC1D5 (TBC1 domain family member 5)
- BTBD10 (BTB domain containing 10)
- IQCJ-SCHIP1 (IQCJ-SCHIP1 readthrough)
- NAV1 (neuron navigator 1)
- EGFR (epidermal growth factor receptor)
- CDC42BPA (CDC42 binding protein kinase alpha)
- GRAMD2B (GRAM domain containing 2B)
- KPNA4 (karyopherin subunit alpha 4)
- ZNF292 (zinc finger protein 292)
- SETD5 (SET domain containing 5)
- CAPZA1 (capping actin protein of muscle Z-line subunit alpha 1)
- DIAPH3 (diaphanous related formin 3)
- PLPP3 (phospholipid phosphatase 3)
- CEP95 (centrosomal protein 95)
- PAIP1 (poly(A) binding protein interacting protein 1)
- RTN4 (reticulon 4)
- CENPF (centromere protein F)
- BCL2L1 (BCL2 like 1)
- PRKRIP1 (PRKR interacting protein 1)
- TCERG1 (transcription elongation regulator 1)
- RASA2 (RAS p21 protein activator 2)
- TPM3 (tropomyosin 3)
- ITGA2 (integrin subunit alpha 2)
- KLC1 (kinesin light chain 1)
- RBM26 (RNA binding motif protein 26)
- BOD1L1 (biorientation of chromosomes in cell division 1 like 1)
- SRSF4 (serine and arginine rich splicing factor 4)
- PTBP2 (polypyrimidine tract binding protein 2)
- IBTK (inhibitor of Bruton tyrosine kinase)
- RIPK1 (receptor interacting serine/threonine kinase 1)
- FBXL5 (F-box and leucine rich repeat protein 5)
- ITCH (itchy E3 ubiquitin protein ligase)
- TM9SF4 (transmembrane 9 superfamily member 4)
- GOLM2 (golgi membrane protein 2)
- SRSF5 (serine and arginine rich splicing factor 5)
- RNF19A (ring finger protein 19A, RBR E3 ubiquitin protein ligase)
- SRSF11 (serine and arginine rich splicing factor 11)
- SUCO (SUN domain containing ossification factor)
- HNRNPR (heterogeneous nuclear ribonucleoprotein R)

Decreased expression (100):
FTL, HSPA5, GAPDH, HLA-B, FTH1, HSP90B1, NDRG1, LOC112694756, ANXA2, PTMA, TMSB10, EXT1, MARCKS, DEK, CAVIN1, MT1X, RPL35A, ADM, GNAS, ACTG1, PGK1, LDHA, F3, UGCG, HLA-C,
LOX, WSB1, SCD, HLA-E, INTS6, ERO1A, LMAN1, HLA-A, SLIT2, TAF1D, LMNA, CALR, TMSB4X, AHNAK, IFITM3, CTSD, FLNA, SPAG9, TSC22D2, PABPC1, ANKRD10, TPT1, KDM3A, CANX, S100A10,
HMGB2, NSD2, TRA2A, HSPH1, GNB1, ARL6IP1, ABL2, JUN, DNAJA1, PKM, RTN3, SF3B2, RAD21, RBM39, ARF1, RPLP1, RYBP, NAP1L1, WDR45B, IER3, ANXA1, HNRNPH1, HNRNPK, NPR2, SLC25A36,
IFITM1, RAB1A, HNRNPA2B1, NCOA3, EIF4A1, ASAP1, VDAC1, ABI3BP, RPL37, EIF1, SERPINE1, FUS, LOC102724023, WAC, MLF1, RPL12, MORF4L2, RPS6, IGFBP3, BASP1, SFTPA2, KPNB1, TPD52, SOD2, TKT
